Gene set: CPC009 MCF7 6H-BRD-K96621343-10.0
Species: Homo sapiens
Database: Enrichr library LINCS L1000 Chem Pert
Set type: genes differentially expressed after treatment with a drug or compound
Resource: https://clue.io/

Up-regulated or higher (75):
ADM, DEXI, SMYD3, KAZN, EDA2R, GYG2, CAPN10, SGF29, ITGB5, TOX4, EPHX2, CBLL1, HDC, DDX31, KRT31, ALDH3A2, CFP, WNT7A, TGM2, NRP1, DNPH1, DYNC1LI2, NUDT21, CACYBP, IVD,
ALDH1A2, ENPP1, KCNK5, NPAS1, REEP4, TIMCC, HBB, MTCL1, CCL19, TMPRSS3, AK2, ALDH3B1, B3GALT4, TCP10L3, IREB2, APOOL, NPEPL1, IL17RC, NRP2, IRF1, PKLR, CDC14B, HLA-DRA, IDH3B, IGF2R,
FAM50A, NUSAP1, COPS8, APMAP, ITGB6, ATP6V0E1, MARS1, FZD1, NR2E3, SBSPON, COPZ1, XPNPEP2, HSPG2, WSB2, TMEM230, KNG1, AKT3, PGM1, CTRB2, RPA1, NPRL3, NR4A3, GUF1, ADCY9, ABHD2

Down-regulated or lower (29):
- HYOU1 (hypoxia up-regulated 1)
- ACTL8 (actin like 8)
- ATP9A (ATPase phospholipid transporting 9A)
- HFE (homeostatic iron regulator)
- ALDOC (aldolase, fructose-bisphosphate C)
- SLC19A4P (solute carrier family 19 member 4, pseudogene)
- FGA (fibrinogen alpha chain)
- DSG2 (desmoglein 2)
- TARBP1 (tRNA guanosine 2 -O-methyltransferase TARBP1)
- NOLC1 (nucleolar and coiled-body phosphoprotein 1)
- FLJ42627 (uncharacterized LOC645644)
- CD4 (CD4 molecule)
- CHD7 (chromodomain helicase DNA binding protein 7)
- AARS1 (alanyl-tRNA synthetase 1)
- BAHD1 (bromo adjacent homology domain containing 1)
- RAI14 (retinoic acid induced 14)
- CD3G (CD3 gamma subunit of T-cell receptor complex)
- AJAP1 (adherens junctions associated protein 1)
- GINS2 (GINS complex subunit 2)
- BSPRY (B-box and SPRY domain containing)
- LRP10 (LDL receptor related protein 10)
- DHDDS (dehydrodolichyl diphosphate synthase subunit)
- ELAC2 (elaC ribonuclease Z 2)
- MIA2 (MIA SH3 domain ER export factor 2)
- COPS2 (COP9 signalosome subunit 2)
- EPS8L2 (EPS8 signaling adaptor L2)
- ENSA (endosulfine alpha)
- CEP68 (centrosomal protein 68)
- CLU (clusterin)
